Gene list: CRCGN013_HEPG2_24H:I24
Species: Homo sapiens
Database: Harmonizome dataset Carcinogenome Chemical Perturbation Carcinogenicity Signatures
Description: 1h-1,2,3-benzotriazole 0.66 um perturbation at 24 h in HEPG2 (Carcinogenome)
Set type: small molecule perturbation
Association: gene-small molecule perturbation associations by differential expression of gene following small molecule perturbation
Measurement: gene expression by L1000 assay

Increased expression (14):
- CIAO3 (cytosolic iron-sulfur assembly component 3)
- HLA-DMA (major histocompatibility complex, class II, DM alpha)
- ABCC5 (ATP binding cassette subfamily C member 5)
- MAPK1IP1L (mitogen-activated protein kinase 1 interacting protein 1 like)
- MCUR1 (mitochondrial calcium uniporter regulator 1)
- ADAM10 (ADAM metallopeptidase domain 10)
- PRR15L (proline rich 15 like)
- UFM1 (ubiquitin fold modifier 1)
- BAX (BCL2 associated X, apoptosis regulator)
- HLA-DRA (major histocompatibility complex, class II, DR alpha)
- CEMIP2 (cell migration inducing hyaluronidase 2)
- RBKS (ribokinase)
- MAP7 (microtubule associated protein 7)
- KCNK1 (potassium two pore domain channel subfamily K member 1)

Decreased expression (21):
- PCNA (proliferating cell nuclear antigen)
- SCAND1 (SCAN domain containing 1)
- CD320 (CD320 molecule)
- CDC20 (cell division cycle 20)
- YME1L1 (YME1 like 1 ATPase)
- ST6GALNAC2 (ST6 N-acetylgalactosaminide alpha-2,6-sialyltransferase 2)
- FGFR4 (fibroblast growth factor receptor 4)
- HMG20B (high mobility group 20B)
- UGDH (UDP-glucose 6-dehydrogenase)
- GNAS (GNAS complex locus)
- CRK (CRK proto-oncogene, adaptor protein)
- GOLT1B (golgi transport 1B)
- CCNB2 (cyclin B2)
- SLC35F2 (solute carrier family 35 member F2)
- NRIP1 (nuclear receptor interacting protein 1)
- OXA1L (OXA1L mitochondrial inner membrane insertase)
- NVL (nuclear VCP like)
- MT1H (metallothionein 1H)
- BICRA (BRD4 interacting chromatin remodeling complex associated protein)
- MAGEC2 (MAGE family member C2)
- ANKRD26 (ankyrin repeat domain 26)
